Silenced gene: GON7
Species: Homo sapiens
Database: CM4AI KOLF21J CRISPRi Gene Perturbation Atlas, Harmonizome

Up-regulated genes (209):
INSYN1, AMBP, IRF5, FAM9B, H2AC1, RASA3, CIMAP1D, NCMAP, SCNN1G, HSD17B13, LMOD2, SEC14L3, RASAL3, NACC2, NFATC4, HES2, OAZ2, PRR7, GSTT2B, MYL4, NEK5, NRGN, PHB2, ANO3, CLEC2A,
ACSM2A, ODF4, RTL9, NHLRC1, FAM167A, TNNI1, ELFN1, XPNPEP1, STEAP4, S100PBP, MMP20, PLD5, ORM2, GATA3, CCL27, GALR2, CNDP1, APOBR, FOXR1, SLC46A2, DEFB131B, GCOM1, PRRT1B, TCL1B, SLC17A6,
RFPL3, TAGLN2, CLEC5A, SASH3, ZNF492, TINAG, AIRE, DDC, PF4V1, TMIGD2, FYB2, PECAM1, ARL5C, C1QTNF7, SAP25, LCNL1, TSPAN19, KRT15, CYB561D1, RS1, DYNAP, OR10A2, FETUB, GNRHR, GLO1,
RNF175, CFAP99, DNAAF6, FCGR2A, LRRC8E, VN1R1, NPIPB8, CXCL2, POU4F2, GUCY2F, PMCH, HLA-DPA1, POF1B, BCAN, CFP, RSPH6A, MPHOSPH6, IFNL4, CDH5, LRP3, CHRNA3, KLHL1, NOXRED1, SCART1, H2BK1,
GPR52, ELFN2, SHCBP1L, SLAMF1, MOS, CYP2A13, GNG8, MS4A4E, RAD51AP2, JAML, UBQLNL, FAM90A11, DYNLT4, RASA4B, C1R, FAT3, ALOX5, C11orf86, KCNK7, RBM39, CLEC9A, LONRF3, LCN12, RUNX3, GATAD2A,
HUS1B, UBE2L5, CACNG3, OR2F1, PIWIL3, MSANTD1, TMEM132D, MAGEB2, TSGA13, RANBP1, ERFL, CRYBA1, ZNF787, ST18, DNAJC5B, SYCE3, TBXA2R, RBBP8NL, VCX, EPO, TSSK4, FAM32A, EIF2AK4, LOC122526780, OSR2,
ADK, SLC25A48, FABP3, TPSD1, MESP1, ANKS4B, PARP10, DNAI7, SIRT2, ADGRG1, TBX20, SLC30A5, LY6G6D, WNT11, SPRR2F, SLC23A3, DRC1, CALR3, NWD1, GFI1, CYP2C9, ST6GALNAC6, MSX1, ARHGAP20, LOC124901449,
MCM6, OR56A3, OIT3, SMCO2, H2BW2, IFITM10, CSNK2A2IP, MS4A15, KCTD19, TBATA, SLC7A9, KIAA0825, TMOD4, TMEM225B, OR2A25, SLX1B, NEUROD1, PTH2, KLHL41, GPR15, GOLGA8N, HHIPL1, CRYGN, DEPP1, LPO,
CFHR3, APBB1IP, SMIM45, KDF1, BARX1, TSHZ1, TFF3, APLP1, ALKAL1
